# BRD-A72703248_SKF 96365 hydrochloride_HCC515_24.0_h_10.0_um

Organism: Homo sapiens
Source: Harmonizome dataset LINCS L1000 CMAP Signatures of Differentially Expressed Genes for Small Molecules
Set type: small molecule perturbation
Association: gene-small molecule associations by differential expression of gene following small molecule perturbation
Measurement: gene expression by L1000 assay

Increased expression (118):
1060P11.3, ACOT13, ADAT1, AKAP13, ALDOB, ANPEP, ARG2, ARHGAP29, ATF3, BANK1, BID, C1orf115, CAMK2N1, CAMP, CASP10, CAV1, CD24, CD93, CDC42EP3, CDC50B, CDK14, CENPE, CKB, CLDN8, CRABP2,
CTNND1, DCHS1, DEFA4, DENND1B, DIPK1A, DNAJB6, ENTPD1, EPB41L3, EZR, FCGBP, FGFR2, FILIP1L, FLNC, FLT1, FRZB, FZD1, FZD5, GAGE3, GATA6, GBP1, GJA1, GP2, GSTA1, GTSE1, H1-2,
H2AC6, H2AC8, H2BC21, H2BC5, H2BC8, H3C10, HCFC1R1, HLA-DRA, HSD17B6, HSPA4, INSM1, IPO13, JCHAIN, KIF20A, KMO, MAGEA3, MAGEA6, MAOA, MATN2, MBOAT7, MME, MMP2, MT1E, MT1F, MT1G,
MT1H, MYBL1, MYOF, NELL2, NES, NPY1R, NVL, OLFM4, OLFML2A, ORC1, PCK1, PDE8B, PECAM1, PHIP, PLA2G4A, PLPP3, PRG2, PRKACA, PSRC1, PTGS1, PTPRK, RAI14, RAPGEF5, RFTN1, RGCC,
RGS10, RGS5, RNASE6, RTN1, SLC27A3, SLC7A7, STS, SUPV3L1, TBX2, TBXA2R, TESK1, TMEM158, TMSB15A, TNFRSF17, TNNT1, UBE2J1, VEGFA, WFDC1

Decreased expression (85):
ADAMTS1 AGR2 AKR1C2 AKR1C3 AREG ASCC3 B4GALT6 BHLHE40 BMI1 BNIP3 BST2 C1S CD59 CDH2 CFB CFI CHL1 CRIP1 CST3 CTR9 CXCL5 CYP1B1 DICER1 DUSP4 EIF4B
ELK3 EPN2 FABP5 FOLR1 GNAI1 GOLGA8A GPATCH8 GPX3 HP HPGD IFITM2 KAZN KDSR KRT7 LAMC2 LTBP3 MAGED1 MTCL1 MYC NNMT NPC2 NUCKS1 PAK1 PIK3R1 PLTP
PPIF PPP2R5E PRDX2 PRKCZ PTGES RAD9A RGS2 RPL27A RPL37A RPL38 RPS11 RUNX1 S100A2 SERPINA3 SHQ1 SLC16A7 SLC20A1 SLC39A6 SNHG32 SOX4 SRPX SRPX2 TCIM TCN1 TFF3
TGFBR2 TNFAIP3 TNFRSF10B TRAM1 TSPAN13 UPK1B VAV3 VCAN WWTR1 ZFP36L2
